Cortex And Cerebellum Coexpressed Gene Module PMID17101986
Homo sapiens, Enrichr library HDSigDB Human 2021

Study: PMID:17101986
Set type: gene signatures collected for Huntington's disease research
Resource: https://www.hdinhd.org/

Genes (132):
PSMD7, COLGALT2, EIF1AY, ATF2, IARS1, EIF4G3, ORC5, XPO6, ARL4C, NAPA, SLC35E2A, UBXN2B, MYBPC1, GTF2H1, TAF7, SEPTIN6, NEFL, ANGPT2, FBXO21, PARN, NAP1L3, TARBP1, ITPR1, GSTM2, TARS1,
VDAC2, ATPAF2, NDRG4, EHMT2, PRSS2, H1-0, PPP2R5E, ADCY1, DDX52, PTK2B, PMS2, PMF1-BGLAP, MFN1, NR3C1, TERF2, SETD3, TCEAL1, USP9X, TTLL1, FBXO9, GNB5, DYRK1A, TTC9, GRB10, GSTM5,
IDH3B, SH3GL2, MON2, STAM, SNX2, TRIM23, PSMA2, CLIP3, AAK1, USP9Y, DCTN2, SYNGR1, CCT2, INPP4A, BAIAP2, H1-10, EP400, PTPN4, GABRA1, STMN2, UQCRHL, USPL1, ZNF688, JAG1, RABGGTB,
SRSF5, RAB4A, GSTM4, UQCRH, GAS2L1, AMD1, MTHFD1, SFPQ, NMNAT2, PRSS1, NR1D2, DNAJC11, MARF1, KRAS, PMF1, CDC42, OSER1, NR2F6, EHBP1, TNPO3, USP46, CNTNAP2, ATP5F1A, PSMC2, NISCH,
BGLAP, CDK18, ST8SIA1, MAPK14, HAUS7, OTUD3, PRSS3, CEP68, DSTYK, RALGPS1, CNTN1, RANBP1, PRSS3P2, UBE2D3, LARS2, PTGDS, HNRNPA0, SETSIP, RASGRF1, GEMIN2, TMX4, NSL1, SLC35E2B, SET, MRS2,
CCNC, HIC2, ATP2B2, GSTM1, TBC1D30, BRD8, EIF1AX
